Organism: Homo sapiens
Source: Harmonizome dataset CMAP Signatures of Differentially Expressed Genes for Small Molecules
Set type: small molecule perturbation
Association: gene-small molecule associations by differential expression of gene following small molecule perturbation
Measurement: gene expression by microarray

Increased expression (100):
- ADAM12 (ADAM metallopeptidase domain 12)
- AKR1C1 (aldo-keto reductase family 1 member C1)
- ALOX5 (arachidonate 5-lipoxygenase)
- ANKRD2 (ankyrin repeat domain 2)
- ARL4C (ARF like GTPase 4C)
- ATF3 (activating transcription factor 3)
- ATOSB (atos homolog B)
- BHLHE40 (basic helix-loop-helix family member e40)
- C19orf73 (chromosome 19 open reading frame 73)
- CACNA2D2 (calcium voltage-gated channel auxiliary subunit alpha2delta 2)
- CCL27 (C-C motif chemokine ligand 27)
- CCNG2 (cyclin G2)
- CD300A (CD300a molecule)
- CD96 (CD96 molecule)
- CHAC1 (ChaC glutathione specific gamma-glutamylcyclotransferase 1)
- COL13A1 (collagen type XIII alpha 1 chain)
- DDIT3 (DNA damage inducible transcript 3)
- DDIT4 (DNA damage inducible transcript 4)
- DDX60 (DExD/H-box helicase 60)
- DMXL2 (Dmx like 2)
- DSG3 (desmoglein 3)
- DUSP1 (dual specificity phosphatase 1)
- DUSP4 (dual specificity phosphatase 4)
- DUSP6 (dual specificity phosphatase 6)
- EGR1 (early growth response 1)
- EGR3 (early growth response 3)
- FOS (Fos proto-oncogene, AP-1 transcription factor subunit)
- FOSB (FosB proto-oncogene, AP-1 transcription factor subunit)
- FSCN3 (fascin actin-bundling protein 3)
- GADD45A (growth arrest and DNA damage inducible alpha)
- GEM (GTP binding protein overexpressed in skeletal muscle)
- GREB1L (GREB1 like retinoic acid receptor coactivator)
- GRIK5 (glutamate ionotropic receptor kainate type subunit 5)
- GSTT4 (glutathione S-transferase theta 4)
- H3C2 (H3 clustered histone 2)
- HERC5 (HECT and RLD domain containing E3 ubiquitin protein ligase 5)
- HMGCS1 (3-hydroxy-3-methylglutaryl-CoA synthase 1)
- HPS1 (HPS1 biogenesis of lysosomal organelles complex 3 subunit 1)
- HS1BP3 (HCLS1 binding protein 3)
- ICAM1 (intercellular adhesion molecule 1)
- IFIT1 (interferon induced protein with tetratricopeptide repeats 1)
- IFIT2 (interferon induced protein with tetratricopeptide repeats 2)
- IFIT3 (interferon induced protein with tetratricopeptide repeats 3)
- INHBE (inhibin subunit beta E)
- INSIG1 (insulin induced gene 1)
- IRS2 (insulin receptor substrate 2)
- ITGA2B (integrin subunit alpha 2b)
- JUN (Jun proto-oncogene, AP-1 transcription factor subunit)
- KCND3 (potassium voltage-gated channel subfamily D member 3)
- KDM4B (lysine demethylase 4B)
- KLF2 (KLF transcription factor 2)
- KLF6 (KLF transcription factor 6)
- KLHL24 (kelch like family member 24)
- KMT2A (lysine methyltransferase 2A)
- LDLR (low density lipoprotein receptor)
- LEFTY1 (left-right determination factor 1)
- LIF (LIF interleukin 6 family cytokine)
- LLPH (LLP homolog, long-term synaptic facilitation factor)
- LPIN1 (lipin 1)
- LSS (lanosterol synthase)
- MAFF (MAF bZIP transcription factor F)
- MT1F (metallothionein 1F)
- MVD (mevalonate diphosphate decarboxylase)
- MXD4 (MAX dimerization protein 4)
- NFATC1 (nuclear factor of activated T cells 1)
- NR4A1 (nuclear receptor subfamily 4 group A member 1)
- NUPR1 (nuclear protein 1, transcriptional regulator)
- OASL (2'-5'-oligoadenylate synthetase like)
- ORAI3 (ORAI calcium release-activated calcium modulator 3)
- PAK4 (p21 (RAC1) activated kinase 4)
- PBXIP1 (PBX homeobox interacting protein 1)
- PKD2L2 (polycystin 2 like 2, transient receptor potential cation channel)
- PLA2G3 (phospholipase A2 group III)
- POLM (DNA polymerase mu)
- PPP1R15A (protein phosphatase 1 regulatory subunit 15A)
- PRKCE (protein kinase C epsilon)
- PTAFR (platelet activating factor receptor)
- PYY (peptide YY)
- RBMS2 (RNA binding motif single stranded interacting protein 2)
- RELB (RELB proto-oncogene, NF-kB subunit)
- RUNX1 (RUNX family transcription factor 1)
- SCAND2P (SCAN domain containing 2 pseudogene)
- SLC16A4 (solute carrier family 16 member 4)
- SLC1A4 (solute carrier family 1 member 4)
- SLC2A6 (solute carrier family 2 member 6)
- SLC7A11 (solute carrier family 7 member 11)
- SLCO4C1 (solute carrier organic anion transporter family member 4C1)
- SPEF1 (sperm flagellar and cilia associated 1)
- SPON2 (spondin 2)
- STAT6 (signal transducer and activator of transcription 6)
- TBX3 (T-box transcription factor 3)
- TENT5C (terminal nucleotidyltransferase 5C)
- TNFAIP3 (TNF alpha induced protein 3)
- TRIB3 (tribbles pseudokinase 3)
- TRIM2 (tripartite motif containing 2)
- TRIM29 (tripartite motif containing 29)
- TSC22D3 (TSC22 domain family member 3)
- VEGFA (vascular endothelial growth factor A)
- ZNF419 (zinc finger protein 419)
- ZNF518A (zinc finger protein 518A)

Decreased expression (100):
ABCA12, ABCA7, AGMAT, ARHGDIB, ARHGDIG, ASAP1-IT1, ATP6V1G2, BGLAP, CCNE1, CLBA1, COPZ2, CUZD1, CXXC4, DDX31, DNAH17, DNMT3A, FAM204A, FBXO4, FGF23, FKBP5, FURIN, GAS2, GATC, GK3, GNL3LP1,
GPATCH2L, GPR27, GSTCD, GTF2A1, HAMP, HMGB3P1, HNRNPA3P1, HYI, IFI27, IFT54, IGFBP6, IL1RAPL2, INCENP, IPO8, KAT2A, KIAA0319L, KITLG, LSM14B, LZTS3, MATK, MC1R, MEFV, METTL16, MMP3, MRM1,
MRPL41, MRPL44, MRPL46, MTA2, MTCP1, MYOZ3, NEUROD4, NFE2L3, NLRX1, NOL12, NPL, NPM3, NPY5R, PARPBP, PCDHA5, PCOTH, PITX1, PLEKHO2, POLR1F, POM121, PREX2, PTGER2, PYCR3, RAC3, RFPL3,
RPAP1, SAYSD1, SLC22A14, SLC39A1, SRPX, STIM1, TAS2R10, TCTN2, THAP7, TMEM158, TMEM212, TNFSF18, TPST1, TRMT9B, UBE2NL, USB1, VAX2, VPS53, WDR4, ZC3H3, ZFHX3, ZNF324, ZNF35, ZNF747, ZNF862

Set: loperamide-5267
